Organism: Homo sapiens
Source: Enrichr library Proteomics Drug Atlas 2023
Set type: proteins whose abundance changes after treatment with a compound
Resource: https://www.nature.com/articles/s41587-022-01539-0

Up-regulated or higher (149):
- DUSP4 (dual specificity phosphatase 4)
- PACC1 (proton activated chloride channel 1)
- CD274 (CD274 molecule)
- FGB (fibrinogen beta chain)
- FAT3 (FAT atypical cadherin 3)
- SERINC3 (serine incorporator 3)
- HGFAC (HGF activator)
- APOB (apolipoprotein B)
- SLC7A6 (solute carrier family 7 member 6)
- EREG (epiregulin)
- CCDC170 (coiled-coil domain containing 170)
- PAH (phenylalanine hydroxylase)
- LAPTM4A (lysosomal protein transmembrane 4 alpha)
- TAX1BP1 (Tax1 binding protein 1)
- R3HCC1L (R3H domain and coiled-coil containing 1 like)
- RASSF1 (Ras association domain family member 1)
- LTBR (lymphotoxin beta receptor)
- CYB5D2 (cytochrome b5 domain containing 2)
- APLP2 (amyloid beta precursor like protein 2)
- NDFIP1 (Nedd4 family interacting protein 1)
- ENTPD6 (ectonucleoside triphosphate diphosphohydrolase 6)
- GPBP1L1 (GC-rich promoter binding protein 1 like 1)
- CLDND1 (claudin domain containing 1)
- TGFB1 (transforming growth factor beta 1)
- STAMBPL1 (STAM binding protein like 1)
- CDC14A (cell division cycle 14A)
- SDC4 (syndecan 4)
- TMEM205 (transmembrane protein 205)
- FN1 (fibronectin 1)
- GJB3 (gap junction protein beta 3)
- NDST1 (N-deacetylase and N-sulfotransferase 1)
- STC2 (stanniocalcin 2)
- TGFB1I1 (transforming growth factor beta 1 induced transcript 1)
- RGN (regucalcin)
- ZNF263 (zinc finger protein 263)
- ATF6 (activating transcription factor 6)
- FGA (fibrinogen alpha chain)
- EEF1A1 (eukaryotic translation elongation factor 1 alpha 1)
- NCOA4 (nuclear receptor coactivator 4)
- IFRD1 (interferon related developmental regulator 1)
- TNFRSF10D (TNF receptor superfamily member 10d)
- ONECUT3 (one cut homeobox 3)
- KIAA0513 (KIAA0513)
- DGCR2 (DiGeorge syndrome critical region gene 2)
- ACVR1B (activin A receptor type 1B)
- SLC31A1 (solute carrier family 31 member 1)
- IFNGR1 (interferon gamma receptor 1)
- RWDD2A (RWD domain containing 2A)
- SLC4A2 (solute carrier family 4 member 2)
- PSEN2 (presenilin 2)
- AP1AR (adaptor related protein complex 1 associated regulatory protein)
- HIVEP1 (HIVEP zinc finger 1)
- CIRSR (corepressor of RBPJ and splicing regulator)
- CHTOP (chromatin target of PRMT1)
- TMEM59 (transmembrane protein 59)
- PDLIM2 (PDZ and LIM domain 2)
- RP9 (RP9 pre-mRNA splicing factor)
- ARFRP1 (ARF related protein 1)
- NRP1 (neuropilin 1)
- CERK (ceramide kinase)
- ZBTB7A (zinc finger and BTB domain containing 7A)
- B3GALNT1 (beta-1,3-N-acetylgalactosaminyltransferase 1 (Globoside blood group))
- GAS6 (growth arrest specific 6)
- PRNP (prion protein (Kanno blood group))
- ZNF771 (zinc finger protein 771)
- ADGRG6 (adhesion G protein-coupled receptor G6)
- IFNAR1 (interferon alpha and beta receptor subunit 1)
- AXL (AXL receptor tyrosine kinase)
- SFR1 (SWI5 dependent homologous recombination repair protein 1)
- LRIG3 (leucine rich repeats and immunoglobulin like domains 3)
- LUC7L2 (LUC7 like 2, pre-mRNA splicing factor)
- SESN2 (sestrin 2)
- SPINT2 (serine peptidase inhibitor, Kunitz type 2)
- RECQL5 (RecQ like helicase 5)
- STEAP1 (STEAP family member 1)
- BCDIN3D (BCDIN3 domain containing RNA methyltransferase)
- ATXN2 (ataxin 2)
- AREG (amphiregulin)
- TLR3 (toll like receptor 3)
- IFRD2 (interferon related developmental regulator 2)
- SLC4A3 (solute carrier family 4 member 3)
- ITM2B (integral membrane protein 2B)
- PLPP3 (phospholipid phosphatase 3)
- UGCG (UDP-glucose ceramide glucosyltransferase)
- RAD52 (RAD52 DNA repair protein)
- TNFRSF12A (TNF receptor superfamily member 12A)
- KIF18B (kinesin family member 18B)
- COL14A1 (collagen type XIV alpha 1 chain)
- RSBN1 (round spermatid basic protein 1)
- F5 (coagulation factor V)
- RPS26 (ribosomal protein S26)
- TNFRSF21 (TNF receptor superfamily member 21)
- IL27RA (interleukin 27 receptor subunit alpha)
- SLC6A8 (solute carrier family 6 member 8)
- MPZL2 (myelin protein zero like 2)
- ENTPD7 (ectonucleoside triphosphate diphosphohydrolase 7)
- NBR1 (NBR1 autophagy cargo receptor)
- TMEM185B (transmembrane protein 185B)
- CPN1 (carboxypeptidase N subunit 1)
- MAP1LC3B2 (microtubule associated protein 1 light chain 3 beta 2)
- SOCS2 (suppressor of cytokine signaling 2)
- CMIP (c-Maf inducing protein)
- HS6ST2 (heparan sulfate 6-O-sulfotransferase 2)
- RNF149 (ring finger protein 149)
- NFIX (nuclear factor I X)
- ZCCHC3 (zinc finger CCHC-type containing 3)
- SURF2 (surfeit 2)
- GINM1 (glycosylated integral membrane protein 1)
- OSMR (oncostatin M receptor)
- CCDC85B (coiled-coil domain containing 85B)
- SLC19A2 (solute carrier family 19 member 2)
- ZNF675 (zinc finger protein 675)
- WDR83 (WD repeat domain 83)
- GTPBP2 (GTP binding protein 2)
- TSPAN4 (tetraspanin 4)
- ITM2C (integral membrane protein 2C)
- CD63 (CD63 molecule)
- FICD (FIC domain protein adenylyltransferase)
- RBMXL3 (RBMX like 3)
- TRIM16 (tripartite motif containing 16)
- KMT2B (lysine methyltransferase 2B)
- NFE2L2 (NFE2 like bZIP transcription factor 2)
- KHK (ketohexokinase)
- UNC5B (unc-5 netrin receptor B)
- BHLHA15 (basic helix-loop-helix family member a15)
- NIBAN1 (niban apoptosis regulator 1)
- DNAH2 (dynein axonemal heavy chain 2)
- ZNF12 (zinc finger protein 12)
- TMEM179B (transmembrane protein 179B)
- MROH6 (maestro heat like repeat family member 6)
- UPP1 (uridine phosphorylase 1)
- CLK1 (CDC like kinase 1)
- SELENOK (selenoprotein K)
- ZNF749 (zinc finger protein 749)
- TBP (TATA-box binding protein)
- EIF1 (eukaryotic translation initiation factor 1)
- ENTPD5 (ectonucleoside triphosphate diphosphohydrolase 5)
- SESN1 (sestrin 1)
- KCNN4 (potassium calcium-activated channel subfamily N member 4)
- BMPR1A (bone morphogenetic protein receptor type 1A)
- TSPAN3 (tetraspanin 3)
- F3 (coagulation factor III, tissue factor)
- ZIC5 (Zic family zinc finger 5)
- BRF2 (BRF2 general transcription factor IIIB subunit)
- PTPRF (protein tyrosine phosphatase receptor type F)
- FTH1 (ferritin heavy chain 1)
- PTPRS (protein tyrosine phosphatase receptor type S)
- RHOB (ras homolog family member B)
- DAPK1 (death associated protein kinase 1)

Down-regulated or lower (145):
ADI1, ANKRD40, ANTKMT, APBB1, ARID5B, ATOX1, ATP5PD, B2M, BAD, BAG3, BLOC1S3, CAPNS1, CARHSP1, CCS, CD2BP2, CDA, CDH1, CETN3, CHPF2, COA7, CSNK1A1L, CSPG4, CTSC, CYP24A1, DDAH2,
DDT, DFFA, DHRS1, DHRS3, DIXDC1, DNAH5, DTNBP1, DYNLRB1, EEF2K, FAM174A, FDFT1, FDX1, FKBP7, GAREM1, GAS2L1, GGT7, GLO1, GLRX, GM2A, GRN, HEBP2, HNRNPUL2, HPCAL1, HPS4, HSPB1,
HSPE1, HSPH1, ID1, IGBP1, IGFBP6, IKBKG, ISCA2, JCAD, KCTD17, KLHL12, LAMB1, LAMC1, LGALS1, LGALS3BP, LRP6, LSM1, MAST3, MT1X, MT2A, MYH15, MYO3A, NABP1, NAGA, NDRG3, NES,
NOTCH3, NPC2, NSFL1C, NUP62, OPTN, OSTF1, OTUB1, PAIP2, PAQR7, PBXIP1, PDCD4, PER2, PEX5, PGRMC1, PHLDB3, PIH1D1, PIK3CD, PIP, PLD1, PNPO, PRDX3, PRKCSH, PSAP, PTGES, PXN,
RAD23A, RAD23B, RASSF8, REEP3, RFLNB, RHOBTB3, RTL8C, SATB2, SCD, SELENOF, SEZ6L2, SFN, SH3BGRL, SH3BGRL3, SLC12A8, SMIM12, SNCA, SOD1, SOD2, STMN1, STMN2, STYK1, SYNJ2BP, TACSTD2, TAPBP,
TERF2IP, TIAM1, TMOD3, TMUB2, TOM1, TPM2, TPM3, TPM4, TPP1, TSC22D4, TXN, TYMS, UBE2A, UBE2J1, UBE2NL, UBXN7, USP19, WASHC3, WNT16, ZNF428

Gene list: CHEMBL513147
